Silenced gene: SERP1
Species: Homo sapiens
Database: CM4AI KOLF21J CRISPRi Gene Perturbation Atlas, Harmonizome

Up-regulated genes (224):
C1orf87, CCR3, CARNS1, MUL1, TPGS1, TMEM176B, C1S, HDAC4, AKAP8, CPO, ARMCX6, RHOXF2, CMTM5, NTRK2, DMRTC1B, DOK7, NRN1, SIX6, FSHR, GAS6, HIGD2B, ART1, CNTN6, CFAP45, NR2C2AP,
UBE2D3, LRRC10B, TYRP1, PCDH8, TRPC7, EPGN, PPP1CC, ENTHD1, PLEKHD1, P2RX3, MS4A6E, MYO16, MR1, TLX3, ERFE, NGRN, R3HDM4, CAPNS1, EOMES, RCC1, EEF1B2, ALDOC, OR2AJ1, ADAM11, PSORS1C1,
FNDC9, TLDC2, OR8A1, HK3, PITPNM2, SMIM45, ZMYND11, TADA1, TYROBP, S100A7, CDHR5, LRRC1, COA8, CST4, TCAF1, LY6L, AQP8, UPK3BL1, EIF2S1, LY6K, KLHL35, TPSD1, DNAJA1, HRH4, CINP,
OR2B6, OOEP, GCNT3, LY6G5C, ARHGAP23, SOWAHA, CCL25, IBSP, RNF115, EPHB3, XIRP1, FLI1, DIPK1C, WNK4, SMIM28, C20orf202, NRTN, ADGRF5, ERAP2, TBC1D28, SPART, CNTNAP4, CST11, RANBP3L, SLC26A4,
TAF13, WDR89, RRP1, DNAJC22, HBA2, SLC31A2, PPP2R3B, AIPL1, SPMIP1, DEFB107B, COL6A5, ZNF534, DYNC2H1, GFRAL, PRSS56, MZB1, WFDC12, LRRC73, LOC124902436, NCF1, CIMAP1D, PDE6C, PRR18, AMN, MINAR2,
LGI1, TBC1D26, GBA3, QRFP, C5AR2, CCN5, LMOD2, HPGD, FAM90A12, PYM1, PCDHB8, UTS2R, LIX1, CACNG2, APOBEC3C, RBBP8NL, KLKB1, SLC39A9, F2, GAGE10, RAET1E, TRIM7, PPBP, ADGRG3, IL19,
C2orf66, NDP, S100A5, DBH, HMX3, KCNA6, MAGED4B, AFTPH, CLEC4E, CXorf65, DUS1L, CTAGE1, POTEJ, PDE4D, CLIP4, GDA, FRMD7, MAGIX, IL5RA, TARDBP, TPPP2, TCL1A, PTPRN, TEX50, BTN3A1,
DIP2C, PLGLB1, LYRM9, SPIC, PRDM13, COL4A4, TMC3, CFAP144, PTCRA, LYZ, ZEB2, THRAP3, PLIN2, SHE, TLE7, KLHL33, VSIR, AVPR1A, GALP, BBLN, TUBB1, TBC1D21, GSTT2B, XG, NLRP14,
LTB4R, TMEM255A, PDE7B, RAB7A, DDB2, SSTR1, ASPDH, NRGN, CHI3L1, BIRC7, VTCN1, ZNF155, DRC5, PNPLA1, MEIOSIN, HIC1, LILRB3, FAM3B, RGS21, LCN1, CRTAM, CELF6, OLFM4, NAPSA
